Erdafitinib _HepG2/C3A
Homo sapiens, Harmonizome dataset Tahoe Therapeutics Tahoe 100M Perturbation Atlas

Erdafitinib perturbation in HepG2/C3A cell line (Tahoe Therapeutics)

Set type: drug perturbation
Association: gene-drug perturbation associations by differential expression of gene following drug perturbation
Measurement: gene expression by RNA-seq

Increased expression (100):
- IGF2 (insulin like growth factor 2)
- ENO1 (enolase 1)
- IGFBP1 (insulin like growth factor binding protein 1)
- HSP90B1 (heat shock protein 90 beta family member 1)
- HSP90AB1 (heat shock protein 90 alpha family class B member 1)
- SVIL (supervillin)
- SPTBN1 (spectrin beta, non-erythrocytic 1)
- SAMD4A (sterile alpha motif domain containing 4A)
- APOB (apolipoprotein B)
- DST (dystonin)
- DCBLD2 (discoidin, CUB and LCCL domain containing 2)
- SERPINA3 (serpin family A member 3)
- DSPP (dentin sialophosphoprotein)
- MYH9 (myosin heavy chain 9)
- ITGA2 (integrin subunit alpha 2)
- PDIA6 (protein disulfide isomerase family A member 6)
- LDHA (lactate dehydrogenase A)
- EEF2 (eukaryotic translation elongation factor 2)
- UBC (ubiquitin C)
- ASPH (aspartate beta-hydroxylase)
- FAT1 (FAT atypical cadherin 1)
- GBE1 (1,4-alpha-glucan branching enzyme 1)
- RPL23 (ribosomal protein L23)
- NPM1 (nucleophosmin 1)
- CCL20 (C-C motif chemokine ligand 20)
- BNIP3 (BCL2 interacting protein 3)
- CANX (calnexin)
- MT2A (metallothionein 2A)
- HNRNPA1 (heterogeneous nuclear ribonucleoprotein A1)
- PLOD2 (procollagen-lysine,2-oxoglutarate 5-dioxygenase 2)
- CALR (calreticulin)
- HIVEP2 (HIVEP zinc finger 2)
- AKAP12 (A-kinase anchoring protein 12)
- RPS12 (ribosomal protein S12)
- FAM107B (family with sequence similarity 107 member B)
- ATXN1 (ataxin 1)
- APLP2 (amyloid beta precursor like protein 2)
- KRT8 (keratin 8)
- CFB (complement factor B)
- EEF1A1 (eukaryotic translation elongation factor 1 alpha 1)
- ANKRD1 (ankyrin repeat domain 1)
- FN1 (fibronectin 1)
- ITGB1 (integrin subunit beta 1)
- RPS27A (ribosomal protein S27a)
- EXT1 (exostosin glycosyltransferase 1)
- RPL3 (ribosomal protein L3)
- ERRFI1 (ERBB receptor feedback inhibitor 1)
- KYNU (kynureninase)
- HSPA5 (heat shock protein family A (Hsp70) member 5)
- TMSB10 (thymosin beta 10)
- P4HA1 (prolyl 4-hydroxylase subunit alpha 1)
- JUN (Jun proto-oncogene, AP-1 transcription factor subunit)
- MCL1 (MCL1 apoptosis regulator, BCL2 family member)
- NFE2L1 (NFE2 like bZIP transcription factor 1)
- LPP (LIM domain containing preferred translocation partner in lipoma)
- PDIA3 (protein disulfide isomerase family A member 3)
- PKM (pyruvate kinase M1/2)
- PLCB1 (phospholipase C beta 1)
- TXNRD1 (thioredoxin reductase 1)
- KRT18 (keratin 18)
- HSPD1 (heat shock protein family D (Hsp60) member 1)
- CSNK1A1 (casein kinase 1 alpha 1)
- SFTPA2 (surfactant protein A2)
- DNAJC5 (DnaJ heat shock protein family (Hsp40) member C5)
- TPM4 (tropomyosin 4)
- ABAT (4-aminobutyrate aminotransferase)
- CTSB (cathepsin B)
- EIF4G2 (eukaryotic translation initiation factor 4 gamma 2)
- MAP1B (microtubule associated protein 1B)
- DIAPH1 (diaphanous related formin 1)
- EIF2AK2 (eukaryotic translation initiation factor 2 alpha kinase 2)
- ALPK2 (alpha kinase 2)
- PTGES3 (prostaglandin E synthase 3)
- CSGALNACT2 (chondroitin sulfate N-acetylgalactosaminyltransferase 2)
- KRT19 (keratin 19)
- ACTN4 (actinin alpha 4)
- OPTN (optineurin)
- HSPA9 (heat shock protein family A (Hsp70) member 9)
- HNRNPA2B1 (heterogeneous nuclear ribonucleoprotein A2/B1)
- MRTFA (myocardin related transcription factor A)
- PCBP2 (poly(rC) binding protein 2)
- MACF1 (microtubule actin crosslinking factor 1)
- SLC41A2 (solute carrier family 41 member 2)
- TMED2 (transmembrane p24 trafficking protein 2)
- SRRM2 (serine/arginine repetitive matrix 2)
- STAT1 (signal transducer and activator of transcription 1)
- SPSB1 (splA/ryanodine receptor domain and SOCS box containing 1)
- AHNAK (AHNAK nucleoprotein)
- TPM3 (tropomyosin 3)
- PAWR (pro-apoptotic WT1 regulator)
- CTNNA1 (catenin alpha 1)
- FOXP1 (forkhead box P1)
- PHLDA1 (pleckstrin homology like domain family A member 1)
- HYOU1 (hypoxia up-regulated 1)
- SET (SET nuclear proto-oncogene)
- CTNNB1 (catenin beta 1)
- GPAM (glycerol-3-phosphate acyltransferase, mitochondrial)
- LAMC1 (laminin subunit gamma 1)
- PGK1 (phosphoglycerate kinase 1)
- VCL (vinculin)

Decreased expression (100):
- SERPINE1 (serpin family E member 1)
- FBF1 (Fas binding factor 1)
- SERPINA1 (serpin family A member 1)
- EHBP1 (EH domain binding protein 1)
- ACSL4 (acyl-CoA synthetase long chain family member 4)
- MAML2 (mastermind like transcriptional coactivator 2)
- DLC1 (DLC1 Rho GTPase activating protein)
- TPT1 (tumor protein, translationally-controlled 1)
- EML4 (EMAP like 4)
- CP (ceruloplasmin)
- PTCHD4 (patched domain containing 4)
- GNAS (GNAS complex locus)
- A2M (alpha-2-macroglobulin)
- AHSG (alpha 2-HS glycoprotein)
- APOA2 (apolipoprotein A2)
- TMEM123 (transmembrane protein 123)
- VPS54 (VPS54 subunit of GARP complex)
- TM4SF1 (transmembrane 4 L six family member 1)
- TRIM26 (tripartite motif containing 26)
- TIMP1 (TIMP metallopeptidase inhibitor 1)
- PTBP3 (polypyrimidine tract binding protein 3)
- ACSL3 (acyl-CoA synthetase long chain family member 3)
- ROBO1 (roundabout guidance receptor 1)
- GMDS (GDP-mannose 4,6-dehydratase)
- NKD1 (NKD inhibitor of Wnt signaling pathway 1)
- EPAS1 (endothelial PAS domain protein 1)
- APOA1 (apolipoprotein A1)
- RAPGEF5 (Rap guanine nucleotide exchange factor 5)
- RPL35A (ribosomal protein L35a)
- FMNL2 (formin like 2)
- ATP1A4 (ATPase Na+/K+ transporting subunit alpha 4)
- MKLN1 (muskelin 1)
- NPR2 (natriuretic peptide receptor 2)
- RPL11 (ribosomal protein L11)
- PTTG1IP (PTTG1 interacting protein)
- RALGAPA2 (Ral GTPase activating protein catalytic subunit alpha 2)
- NHSL1 (NHS like 1)
- ITGA1 (integrin subunit alpha 1)
- MALT1 (MALT1 paracaspase)
- SCD (stearoyl-CoA desaturase)
- FNDC3B (fibronectin type III domain containing 3B)
- RAI14 (retinoic acid induced 14)
- DOK6 (docking protein 6)
- GK (glycerol kinase)
- FRMD5 (FERM domain containing 5)
- APOH (apolipoprotein H)
- WDR45B (WD repeat domain 45B)
- FTL (ferritin light chain)
- GDF15 (growth differentiation factor 15)
- MAP4K3 (mitogen-activated protein kinase kinase kinase kinase 3)
- GPC3 (glypican 3)
- PKP4 (plakophilin 4)
- SELENOP (selenoprotein P)
- NSUN6 (NOP2/Sun RNA methyltransferase 6)
- RBM39 (RNA binding motif protein 39)
- SETD5 (SET domain containing 5)
- PTPRM (protein tyrosine phosphatase receptor type M)
- ITPR2 (inositol 1,4,5-trisphosphate receptor type 2)
- ATP10A (ATPase phospholipid transporting 10A (putative))
- TFPI (tissue factor pathway inhibitor)
- RERE (arginine-glutamic acid dipeptide repeats)
- EPS8 (EGFR pathway substrate 8, signaling adaptor)
- FARP1 (FERM, ARH/RhoGEF and pleckstrin domain protein 1)
- RASGRF2 (Ras protein specific guanine nucleotide releasing factor 2)
- WSB1 (WD repeat and SOCS box containing 1)
- RYBP (RING1 and YY1 binding protein)
- PTPRK (protein tyrosine phosphatase receptor type K)
- CNOT2 (CCR4-NOT transcription complex subunit 2)
- SCARB1 (scavenger receptor class B member 1)
- SYN3 (synapsin III)
- ZFAND3 (zinc finger AN1-type containing 3)
- MDM2 (MDM2 proto-oncogene)
- CAMTA1 (calmodulin binding transcription activator 1)
- HP1BP3 (heterochromatin protein 1 binding protein 3)
- ZSWIM5 (zinc finger SWIM-type containing 5)
- GCC2 (GRIP and coiled-coil domain containing 2)
- DNAH17 (dynein axonemal heavy chain 17)
- SESTD1 (SEC14 and spectrin domain containing 1)
- IER3 (immediate early response 3)
- TAS2R14 (taste 2 receptor member 14)
- PPARG (peroxisome proliferator activated receptor gamma)
- CAMK2N1 (calcium/calmodulin dependent protein kinase II inhibitor 1)
- DOCK5 (dedicator of cytokinesis 5)
- PLEKHA1 (pleckstrin homology domain containing A1)
- CSGALNACT1 (chondroitin sulfate N-acetylgalactosaminyltransferase 1)
- PARD3 (par-3 family cell polarity regulator)
- MEMO1 (mediator of cell motility 1)
- FBXO11 (F-box protein 11)
- RPL27A (ribosomal protein L27a)
- NCOA7 (nuclear receptor coactivator 7)
- USP3 (ubiquitin specific peptidase 3)
- SLC23A1 (solute carrier family 23 member 1)
- RPS6KA3 (ribosomal protein S6 kinase A3)
- AUH (AU RNA binding methylglutaconyl-CoA hydratase)
- RBM25 (RNA binding motif protein 25)
- PCCA (propionyl-CoA carboxylase subunit alpha)
- ARID3A (AT-rich interaction domain 3A)
- AGXT (alanine--glyoxylate aminotransferase)
- NIPBL (NIPBL cohesin loading factor)
- RBPJ (recombination signal binding protein for immunoglobulin kappa J region)
